Set: LJP005 MDAMB231 24H-AS-601245-3.33
Species: Homo sapiens
Database: Enrichr library LINCS L1000 Chem Pert
Set type: genes differentially expressed after treatment with a drug or compound
Resource: https://clue.io/

Up-regulated or higher (24):
LTBP3 SERPINA3 KRT14 FBLN1 SERPINF1 MAOB NPR3 FKBP14 SERPING1 IGFBP3 KCNMA1 IGKC KRT17 PDGFRA APOD IGF1 CDH1 EGR1 CCL18 CXCL5 KRT5 MME HLA-DQA1 KRT6A

Down-regulated or lower (11):
- ADGRF5 (adhesion G protein-coupled receptor F5)
- CCNA2 (cyclin A2)
- CDC20 (cell division cycle 20)
- TIMM9 (translocase of inner mitochondrial membrane 9)
- IFI16 (interferon gamma inducible protein 16)
- IARS2 (isoleucyl-tRNA synthetase 2, mitochondrial)
- PAM (peptidylglycine alpha-amidating monooxygenase)
- F2RL1 (F2R like trypsin receptor 1)
- GCH1 (GTP cyclohydrolase 1)
- PFKP (phosphofructokinase, platelet)
- TUBB4B (tubulin beta 4B class IVb)
